MCF7 TGX-221 10UM 24H
Homo sapiens, Enrichr library Sciplex Drug Perturbation Signatures 2025

Set type: genes differentially expressed after treatment with a drug or compound
Resource: https://jaspar.elixir.no/

Up-regulated or higher (498):
MBOAT2, SPOPL, NEK7, RPS6KA5, NAV2, PXDN, MBOAT1, ARFGEF1, PPP3CB, TOM1L2, NRBP1, ST3GAL1, MYO1D, RBPJ, RET, COBLL1, UHRF2, PATJ, GFOD2, PSD3, ZFP90, HM13, MARCHF6, ASS1, NCOA7,
RETREG3, GGA3, TBC1D9, STT3B, GNA14, DOCK1, SPTBN1, GPR137C, SPOP, EAPP, UTRN, PPP6R2, VPS11, MARF1, CAPN1, AMOTL2, BTBD10, IMMP2L, RALGAPA1, RACK1, FIGN, PREX1, FGD4, SEC24C, ARIH1,
STC2, SGCG, LATS2, VPS36, CSDE1, GLE1, TDG, SLC22A23, PLEKHA6, AUH, BCAS1, YIPF4, EEF1A2, SUPT3H, POLR2L, TAOK3, SLC39A1, CELSR2, CREBBP, TJP1, ANK3, NR3C1, ANKLE2, TRA2A, TRIM44,
BCAS3, MRNIP, SNX29, NDUFAB1, EMB, PLXND1, TRIQK, USP48, EXOC4, ZNF75D, STAG2, SMYD3, RPS21, TERF2IP, COL18A1, RBMX, FUS, APBB2, DOCK7, SETDB1, RETREG1, XPR1, FAM117B, NIPBL, NPNT,
TULP4, SUMO2, PBX1, MYOF, CLDN3, ARL6IP6, ZMYM5, BCKDHB, SQSTM1, CERS2, HEATR5B, AGAP3, SDC1, INSR, NUP210L, WWC3, SPAG7, HDAC8, SGSM2, CCDC7, PLD3, VIRMA, MBD5, HECTD1, SMAD3,
CHD6, RGS6, CMYA5, ATP9B, EXD3, UNKL, PARD6B, ECHDC2, YLPM1, ARNT2, INO80D, B3GALNT2, CADM1, RBM47, MAGI3, EIF4G2, DDB2, RPS29, COA1, INPP4B, H2BC5, SMYD2, ARHGAP24, ABCC3, NPAS3,
IGF1R, TAX1BP1, UQCC1, PIGU, DTNB, DIP2B, LARGE1, GTF2A1, MTUS1, OSGEP, KLHDC3, HS6ST3, YME1L1, UBE2E2, SUCO, CSE1L, SLC38A10, HEATR5A, GNAQ, RPL23A, XRN1, PGR, OSBPL10, REEP5, FOXP1,
APP, RNF11, RALGAPA2, CRIM1, ARK2N, BCAS4, NR2F2, TBL1XR1, ABHD2, NUCB1, EPS15, STC1, ABI1, CNOT1, UBE2H, MUC16, KDM5B, SLC38A1, MEF2A, MALRD1, MORC2, BCL2L1, ATP6V1G1, MXD4, CAPN8,
CTSB, SLC2A10, SQLE, NBEA, TSC22D1, ADARB1, CNKSR3, ENSA, UFL1, TMPRSS4, SLC12A2, PARD3B, LRP1B, RPS18, ATXN1, KIF16B, NECTIN2, VPS13A, MAP4K3, VPS8, ERBB3, RPS2, ACKR3, SH3GLB2, ZNF786,
ELF2, TFF3, KCTD20, ARHGAP18, TRIR, SYTL2, SASH1, KDM3B, LDLRAD4, NPAS2, KAT6A, PCED1B, SLC24A3, H2BC8, ZNF217, CCDC171, LCOR, CCSER1, GOLGB1, PSPC1, FAM168B, MAP3K7, RPL7A, MAN1A2, CFAP44,
ATP2A3, CTSA, TTC28, PLXDC2, CALCR, TACC1, RABL6, ITGB5, SLC35D4, RNF149, CSPP1, RPS20, KLHL24, EPHA4, CA4, PKIB, TTC19, MAML3, SPTAN1, PTPRE, GALC, PTTG1IP, PLEC, WWP1, ATOSA,
MAPK3, ZKSCAN1, PAWR, SLC2A13, TFF1, SPRED2, ATM, SLC30A9, ANKRD23, PGCKA1, CDC27, THSD4, AKAP9, SH3D19, RPL18, PIK3C2A, FREM2, RPS15A, ADIPOR2, PRP4K, RPL9, RAPGEF1, ZCCHC7, SNED1, DSPP,
PCNX4, GSN, PKP4, ATP9A, RPL8, TMEM150C, RIN2, SOX13, QKI, CSAD, ABAT, MAP4, ELMOD3, SECISBP2, NCOA6, RAB30, ZNF251, ZNF512B, HLA-E, IRS1, COL5A1, USP8, DCAKD, SLC16A6, ARL6IP1,
CD47, SGMS1, TMEM87B, TNFAIP8, SOS1, STK38, PACS1, RPL36, UBE2K, ACBD6, MYO9A, CYRIB, BMPR2, KCNK6, TSPAN14, MYO15B, METTL15, H6PD, PHYKPL, ARL15, BICRAL, DHCR24, APOD, TENM3, NECAB1,
AHNAK, ESR1, KPNA6, PIK3R1, ADAM10, MORF4L1, RPL3, RFX7, PTPRA, CD24, ZNF609, LYST, PLA2G12A, RPL39, TPT1, TXNDC12, RPL35A, MAP3K3, RPL10A, NT5C2, SCUBE2, ST8SIA4, ZBTB20, ITGB4, RPS4X,
CBR4, ZIC1, SIL1, RSRC2, PUM1, WDPCP, STARD13, FLNB, KIAA0513, GTF2I, NEBL, CTPS2, PDZRN3, DCP1A, LMBR1, BRWD1, SLC39A6, MYEF2, TNFRSF21, MRS2, RPL12, KAZN, RPLP0, ERBB4, BAG3,
ATP5F1E, GUSB, ASXL2, DDB1, AFAP1, ACAD9, CD44, CSNK1A1, ABCC5, RERE, ERC2, TEAD1, NRCAM, PERP, OGA, CNNM2, TNS3, CENPB, SCARB2, SMARCC1, ZNF83, PABPC1, EVL, ELAPOR1, TAPBP,
NR2C2, SATB2, PTPN2, H2AC6, XBP1, EPB41L5, SNX2, ACTR1A, NXNL2, TBX2, ALCAM, DNMBP, SDCCAG8, WASF2, RPL28, JAK1, SLMAP, PIK3CA, SMAD5, CDR2, ARSD, RPS11, MMAB, PRLR, EIF3H,
AAK1, MECP2, TARBP1, CUX1, VAV2, CDC25C, TM9SF3, MACC1, HGS, SETD2, DCDC2, WSB1, ERGIC1, RPS27, SMARCC2, KIAA1586, BCAR3, HIVEP3, TCF12, MACF1, TMEM64, USP33, MACO1, BCL2, NDE1,
TPBG, SYCP2, CPNE3, SYTL4, UBN2, RANBP17, RPS9, SRP14, GPRC5A, DNAJB12, REPS2, ACIN1, AGPAT3, NAV1, SPINT1, SPAG9, IQCE, RPLP2, AREG, RNF115, DAAM1, EIF3E, OSBPL9

Down-regulated or lower (498):
CYBA MLEC RBMS1 FRMD5 ALG8 CLTC PPIG PUS7 VTI1A CAMKMT CYB561 UBE2D2 BSG CHD9 CLSTN2 DNAJB6 PSMD6 CENPP RTN4RL1 DYNLL1 HNRNPC PPP3CA HSPA4 CDC42BPB KTN1
ACTN4 SEPTIN9 NSD3 IFI6 CUL3 ALMS1 GAN IPO11 NCOA3 LONP2 HECTD4 BMP7 LOC112694756 SLCO3A1 PRR11 LSG1 DIDO1 WWOX PARP1 ATP2A2 ZFC3H1 LMAN2 BRI3BP ZC3HAV1 SHANK2
GSK3B MASTL MTA3 SNX14 REL UGDH HMGCS1 AP1G1 PDSS2 PRRC2B OPA3 HSPH1 LDLRAD3 MEIS2 SMC6 HNRNPR ITFG1 OAS3 RPS6KA3 SAPCD2 BRIP1 B4GALT1 DDX6 POTEF SEC31A
TNPO1 UQCRQ EZR VDAC2 SLC25A25 VAPB ITPKC PARP14 AVL9 FBXO11 DDX50 KYNU USP32 GK5 MCM6 MED13 LRIG1 SEMA3C FRYL SAE1 TPD52 MTHFD1L PDE8A AMBRA1 BRCA2
KIF5B PBX3 PRKRIP1 MREG CLIP1 EPB41L2 HLCS HDGF PUM2 SYT1 AREL1 CCDC47 LRRFIP2 GSPT1 RPS5 VDAC1 UBR5 WDR43 NRIP1 ORAI2 SLC39A11 TTF2 PITPNC1 SNX6 STK4
EIF2AK2 FASN VPS13B SYAP1 JPT1 KIF14 PIP4K2A KRT18 MAPT KPNA2 PRNP SLC35E3 DHX36 SCAMP2 OLA1 NCAM2 DOCK9 APRT CALR MSI2 PSEN1 PTPRG MCM3 SHISA9 ATP1B1
ARHGAP1 NOP58 MCU DCLK1 CDC14A PRC1 POLK MED12L SIPA1L3 CSNK2A2 HEATR6 MAP3K1 RSF1 ARL3 ARID1A ARID2 TUBA1B PTPN11 RBBP6 DNA2 ANKS1B UBAP2 RNF130 RAB31 TET3
MYL6 VPS72 HACD2 ANAPC7 SERBP1 ZNF638 SPTLC2 TASOR2 THOC7 GRB2 NAALADL2 MIDEAS HSP90B1 RAB5A GOLGA4 RMND1 BZW2 SCFD2 HSPB1 PPP4R3A YWHAZ EIF4G3 EHBP1 KDM2B PPDPF
AP2S1 PARD3 BAZ1B WDR62 RAB22A ZMYM2 NOVA1 KMT2A RPL32 AGR2 PPP1CA PRKCSH ZCCHC2 ATP5MJ TLK1 CDC42SE2 GSR MYDGF TOP1 DSG2 SCAMP3 VAPA SERP1 KPNA1 GPATCH8
SEL1L DSCAM TPD52L1 EIF4G1 ANKRD17 MYO6 PSMA7 KDM2A TPI1 GSE1 CENPF HIPK2 MBNL1 KIF18B UBA52 ROCK1 ARTN SH3BP5 KIF2A POLA2 LLGL2 WDR1 SYPL1 HUWE1 DNAJC5
THOC2 ENO1 TRIP12 JMJD1C KMT2C SRPK1 VPS53 FZR1 MAP3K20 PTBP1 PFN1 BDP1 DIP2A TOP2A GALNT6 SDK1 CLSPN TIAM1 CCT3 VRK1 UIMC1 CBX5 GPHN UBA2 PRKCH
EIF5AL1 CTNND2 PPP2R5E GCC2 ELOF1 ARPP19 SBNO1 RHPN2 EIPR1 FAF1 SMIM14 SREBF1 MZT2A KRT19 UBL4A STRBP HAT1 RMND5B DYNC1H1 TPM4 SAP30BP IFI27 NHSL1 TANGO6 SPATS2
RALY CTSD GREB1 TUFM P4HB TNRC6A PHTF1 ARID4A MRPL13 XPO1 TRIM37 PPIB PTP4A2 PTPRS CEP350 DROSHA TMED10 NPEPPS NUP160 ATP1A4 ARHGEF3 KSR2 AK1 FCHSD2 DHTKD1
SPPL2A MAVS CSTPP1 PPM1D TAF3 PKM ACTN1 POLDIP3 PHB1 PTRH2 WAC CMTM6 SKA2 DHCR7 PARN CALM1 CTCF AP2M1 VMP1 JARID2 FANCI CLTA TEX2 SLC25A21 CUEDC1
MYCBP2 SCLT1 YWHAE GNAS GATA3 SLC25A33 LITAF COX7A2 ABCA12 PRKCA GNPDA1 AP3B1 HSPA8 ADCY1 GPC6 PPP6R3 CELF1 ZFP36L1 PAFAH1B1 CNOT4 R3HDM1 AQR PIK3CB SPG11 DDX46
FNDC3A SIPA1L1 ANKRD11 NHS RAB10 ZNF652 ABL2 PDIA3 PSMD1 COG5 IFITM3 IER3 ARHGAP11B EIF5B CEMIP2 MDM2 MICU1 RPS24 TMEM120B NUP98 NSD1 FAM193A BTAF1 CD81 XRCC5
ANO10 PRXL2A BRD4 RMDN1 FKBP5 LGALS3BP UBA1 EZH2 CCND1 SRPK2 JUP STK24 CMSS1 SIAH2 RNF213 LARP1 SMC4 EML4 KIAA1217 TMSB10 MIS18BP1 RNASE3 MAP7 TAOK1 MAP2K1
METTL2B FGF12 DNAJC1 COX8A ZFAND3 HSP90AA1 IQGAP1 RAD51B KRT8 RBL1 WDHD1 ARPC2 NUCKS1 SLC7A5 KIF18A MUSK CARMIL1 USP4 CERS6 PRKCE DNMT1 SYNCRIP STK39 EMP2 ZMYND11
GEMIN5 BPTF DIAPH1 PHACTR2 CLIC4 TMCC1 TMEM178B LMNA MAPK1IP1L XRCC3 GAPDH RAP1GDS1 HPCAL1 SYNJ2BP ATAD2 GNB1 TRIM33 HNRNPUL1 LUC7L3 PRKDC DST CAMSAP2 DSTN GATAD2A SNRPB
ANKFY1 CANX RAD51C GRHL2 AGAP1 HS3ST3A1 NCKAP5 THRB DNPEP ADAR MPZ TRIO SRRM2 GFRA1 ZNF644 SULF2 MED13L MYO5C MKI67 DIAPH2 SCD STIP1 CHD1L
